Organism: Homo sapiens
Source: Enrichr library LINCS L1000 Chem Pert
Set type: genes differentially expressed after treatment with a drug or compound
Resource: https://clue.io/

Up-regulated or higher (36):
ATF7IP BCKDHB PLPBP PPFIBP2 IQGAP1 MTCL1 IL22RA1 BTF3P11 YME1L1 ATN1 NTRK2 DMAC2 H2BC8 CDH3 CAPRIN1 KLF9 PPIA RELB ARPC2 APOOL RGS9 LDLRAP1 ASRGL1 HUS1 TM4SF1
TAX1BP1 LIN7A PCDH7 NR0B2 IPO9 CXCR4 ATP6V0A1 TAF5L ATP6V0E1 PKP3 ADH5

Down-regulated or lower (24):
- ABCF1 (ATP binding cassette subfamily F member 1)
- ABCF3 (ATP binding cassette subfamily F member 3)
- AKR1C1 (aldo-keto reductase family 1 member C1)
- ARID5B (AT-rich interaction domain 5B)
- ART3 (ADP-ribosyltransferase 3 (inactive))
- ATP6V1D (ATPase H+ transporting V1 subunit D)
- ATP8B4 (ATPase phospholipid transporting 8B4 (putative))
- ATRN (attractin)
- BAD (BCL2 associated agonist of cell death)
- CACNB1 (calcium voltage-gated channel auxiliary subunit beta 1)
- CPOX (coproporphyrinogen oxidase)
- EED (embryonic ectoderm development)
- FKBP4 (FKBP prolyl isomerase 4)
- GP2 (glycoprotein 2)
- GPRC5B (G protein-coupled receptor class C group 5 member B)
- HSPA1A (heat shock protein family A (Hsp70) member 1A)
- HSPG2 (heparan sulfate proteoglycan 2)
- ITGB5 (integrin subunit beta 5)
- NALF2 (NALCN channel auxiliary factor 2)
- PLEKHM1 (pleckstrin homology and RUN domain containing M1)
- RPP38 (ribonuclease P/MRP subunit p38)
- SPTAN1 (spectrin alpha, non-erythrocytic 1)
- WASHC3 (WASH complex subunit 3)
- ZNF91 (zinc finger protein 91)

Gene set: CPC006 SW620 6H-temsirolimus [ci779]-10.0
